Organism: Homo sapiens
Source: Enrichr library RummaGEO DrugPerturbations 2025
Set type: genes differentially expressed after treatment with a drug or compound
Resource: https://rummageo.com/

Up-regulated or higher (1601):
TGFBR2, DERL1, ZBTB44, AP3B1, MKRN1, DIO2, TMEM221, PRKAB2, CAP1, ARHGEF2, GATAD2B, CEP57, SH3BP5L, RHOF, CCDC90B, ATP6V1C1, SMC4, AIFM2, PLEK2, ECT2, KLF10, LPCAT4, TNFRSF12A, HNRNPUL2, HS3ST3A1,
ZYX, FAM107B, DTL, NIN, SYNE1, YOD1, CLOCK, IL24, E2F3, DYRK1A, WWC2, FXYD5, AP5M1, P4HA1, MDH1, HPCAL1, ADGRF4, FZD6, RNF115, REXO2, SPRED3, TSPAN5, SYNM, SND1, HOXD8,
IGFBP3, KCNK15, CCT6A, ITGB2, SPRING1, CDYL, TIMP4, SLC4A7, ARHGAP28, ZKSCAN8, IDH3A, RTRAF, ZBTB11, ELL2, WLS, VEZF1, PEA15, DNAJC9, MCUB, TFG, YPEL4, CD24, HIF1A, RND3, BRINP2,
PLCB3, PLOD3, PFKP, PGM5, RALGPS2, TIPE1, PEG10, RBMS1, NIPA1, CCNY, PABIR2, TMPRSS15, SKA3, RGS2, TMEM255B, POLR3C, STMN3, NEDD1, PRKAR1A, NAT8, SETD2, PPP6R3, MLLT11, ZNF496, ATP2A2,
MYO1B, HIPK2, LNPK, DENND3, SOS1, ZNF530, ZNF623, SH3GLB1, CHST15, SAR1A, LMAN2L, ERCC6L, PLAU, CCN2, SLC16A3, KLHL5, SLC25A21, CSTF2T, TRMT5, PKP2, FER, LDLRAD3, TBC1D31, BID, EIF2S1,
ADGRF1, GPHN, DMKN, PRKAG2, RIN3, TXNRD1, MAP4K4, SEMA3A, JCAD, SLC12A4, ENAH, RIPK4, ALDH7A1, CPNE8, TFCP2, KLHL20, ECHDC1, CACHD1, NOC3L, EDIL3, CASP2, KIF14, KIRREL1, ZNF699, TMEM39A,
NDUFAB1, ARF6, PRDM5, ANKRD13A, PRNP, SGCE, CLINT1, SENP5, ZSWIM6, EIF1AD, SDC4, WWC3, RUMY1, MTHFD1, LTBP3, TTK, SIK2, SPIRE1, PLCE1, ERCC2, PTDSS1, PKM, RBP4, ANTXR1, MIB1,
EXOC7, MGA, VIRMA, DOCK4, SEMA7A, STAT6, FCHSD2, HMMR, KIFC3, UXS1, SUCO, VANGL1, SIDT1, STX1A, SCARA3, ARHGAP23, ATF6, DFFA, SLC39A9, LOC102724023, MAP3K7, KCNMA1, TEAD1, BOD1, FARP1,
PIK3CA, CDK13, GAB2, AXL, CXCL2, MOK, LDHA, DBF4B, DPY19L1, INAVA, TMEM260, MXRA7, KIF2C, PDPR, NUDT11, CEP15, ZC3H12B, MAPKAPK3, PPP3CB, PSMD2, ACOT9, RABGEF1, VCL, EXOC2, PWP1,
CRTC2, FUT8, LTBP1, TFAP2C, IL18, MOB1A, GPATCH8, SLTM, TMEM123, PRPF40A, ANXA10, APOBEC3C, PPP1R15A, MAP4K5, TNFRSF11A, TPD52, ZNF317, NRDC, HSP90AA1, NUP37, PCYT1A, PODXL, ITPR1, MAN1A1, ANP32E,
TWSG1, TRNP1, EGFR, PRSS35, VOPP1, SOX21, DLGAP5, PHLDB2, SLC16A9, FBXO34, ZBTB38, EIF4EBP2, TMEM209, MIMS1, TBC1D8, GPATCH2L, TACC1, UBE2W, CLPTM1, TAGLN2, B3GNT5, BORA, PPARD, YWHAH, CYP24A1,
GNA12, SRP68, QSOX1, QTRT2, KAT6B, TMEM101, NPTN, CYS1, PPP1R18, NMD3, NNT, LRRK1, VIM, LEPROT, EPHA2, PLCL2, ZNF532, PXDN, LPAR1, PIP4K2A, CRCP, FABP4, TACSTD2, PCDH10, PKP1,
LTN1, FAM220A, SYNJ2, CD47, MRPS10, FZD4, PCNP, CREB5, ITGB5, HCCS, DCAF12L2, HYLS1, SWAP70, SOS2, CHST3, RERE, RAD18, ZFP91, RACGAP1, SNAP47, STX10, OCRL, LIMS2, PROCR, TIPARP,
KANTR, S100A5, SH2D3A, ERAP2, STYX, CHRAC1, SETD3, ARPC2, ASAP1, AGPAT4, TASOR, WASF1, CEP41, LSG1, SIK3, CNIH1, RASSF2, CIART, CD44, PSMA3, DUSP6, MYOF, PSMD14, CCBE1, FHL2,
KLHL18, SPOCK3, PLA2R1, CASP4, CCDC69, ANKLE2, SOX9, ARHGEF3, CDC27, KCTD14, TMEM63A, EIF4G2, STK26, MPG, BUB1B-PAK6, ASAH2B, PRKAA2, WNT7A, STARD13, ABCF1, PLEKHA6, GTF3C3, PPP6R1, AGFG1, TRIM44,
CERK, MED13L, ZBTB2, OXSR1, ZCCHC24, MYL12B, ABCB10, ZNF292, NPNT, NDRG1, COMMD3-BMI1, DYNC1H1, C6orf89, DDX60L, MED6, SH3KBP1, MSRB3, ATP13A3, LAMC2, SHOC1, TAF2, RPL39L, SGCB, MSN, HEXIM1,
ITPRIPL2, LUZP1, ZNF197, NAV2, DUSP12, UHMK1, CNPY4, RTN4, CSRNP3, SOCS4, TTI1, SMARCC1, TENT4A, VRK1, MAP3K14, ATXN1, TNFRSF21, ATP6V0A2, GPR153, SHISA3, KCNJ12, ZFC3H1, RBBP8, PLEKHA8, DLG5,
AFAP1, ANXA2, DDB1, GPC4, PTPN11, ASAP2, RPE65, GNG12, IFRD1, TRHDE, SLC7A11, RAN, KANK1, KCNC3, CHN1, GALNT6, P3H3, ADCY8, UVRAG, RNF217, DPYSL3, ATP6V1D, SYPL1, MGLL, SLC12A6,
PARP4, CDK11B, PHLDA1, RARG, ADNP2, CD59, MTDH, EHBP1L1, PHF20L1, MACF1, PEAK1, OSBP2, SCD5, PTGER1, ADGRE5, PYGL, PPP1R12C, SNAI2, PIP4P2, HMGA2, FAR2, MAP1LC3B, LAPTM4B, DCBLD2, DRAP1,
ARHGAP29, PTPRK, BNC2, CXCL5, TMEM158, PTGER2, ANXA7, MOSPD1, MYO1E, FAM91A1, F2RL1, RNF19A, CAV2, NPAS2, ETS1, IRAK2, OAS3, BRIP1, SMURF2, PANX1, PDCD6IP, H1-0, TTC17, DPF3, WDR26,
PRPSAP1, ZNF185, MEX3A, DCAF13, ANXA11, NAA30, RAB12, AMIGO2, PRKRIP1, IL6ST, FCGRT, FNBP1, CCT4, CPVL, STIL, ITGBL1, LSM12, EXOC4, TRIP10, SLC37A2, SPOCK1, WDR48, GLRX, ZNF804A, PM20D2,
AJUBA, C8orf76, NFE2L3, PPIP5K2, ARHGAP39, JMJD6, RNASE7, ARHGAP21, WWTR1, PKP4, ATP8B2, JMJD1C, CHST2, AP4E1, XRRA1, NAA50, GLIPR1, VPS50, ESYT2, EPS8, DHX16, MAP3K21, CCNJL, MYO10, ZNF473,
YAP1, FBXL19, CD40, CCDC174, IL13RA1, SENP2, CLMP, AREG, ARCN1, SNRPB2, CMSS1, CPA4, ANXA2R, WAPL, TP53I3, PLIN4, CDH2, FMN2, CDC25A, GNPAT, POGLUT3, PNMA1, UBP1, CDH11, PLPP3,
VEGFA, APP, MTMR2, ADO, DYNC1I2, ZPR1, TGIF1, JAK1, SH2D5, TOP2A, B4GALNT1, SUPV3L1, SEH1L, PHLDB1, MCAM, H3-3B, TMEM200C, KLF5, SERPINB8, NUB1, HDAC9, C12orf75, CCDC9B, KNSTRN, SS18,
SMAGP, RUFY2, NOL10, THSD4, PPFIA1, SIX1, TMEM216, MOB3C, CKAP2L, RUSC2, KITLG, PATL1, ANPEP, CLIC4, SAMD4A, KDM1A, PHC2, NRBF2, ANKRD13C, MYBL1, ZNF175, L3HYPDH, DDHD1, ADAM19, COTL1,
ZNF22, EGLN1, IP6K1, AMMECR1L, THAP12, SIM2, EIF2D, NOG, NAGK, HOXA4, DENR, FTSJ3, AKR1B10, FCHO1, HEY1, THBS1, NAA25, HOXB5, ECE1, FNDC3B, ETV5, ZNF331, FZD8, DR1, S100A10,
RWDD2B, PNO1, FOXL1, ARID4A, RBMS2, DNAJB6, HAS3, COL4A1, WSCD1, CCT5, SOX30, ITGB1, COLEC12, CANX, SLITRK4, EHD4, TRIO, CTSC, PLIN2, ERC2, POLE2, RAP1B, TRERF1, RBM43, UPP1,
TGOLN2, AP3M1, SAV1, VPS26C, PLS3, HOXA11, AQR, PARG, PFKFB3, TLK2, TGFA, AURKA, EPHB2, GLS2, DDIAS, ZSWIM8, RPS6KB1, PDHA1, SHCBP1, TMEM45A, PLP2, UGDH, IER3, ARID5B, DHDDS,
NUP205, AMOTL1, LMBR1, STARD9, STT3B, ARIH2, PCNX4, MALSU1, CBR1, NRP1, RASSF6, PTHLH, NOL4L, PGBD1, AGAP1, ARHGAP27, NBPF3, OSBPL10, SLFN13, MTBP, TMPRSS4, ABI2, ETV4, ATXN7L3, PPTC7,
PALM3, IGFBP5, NR3C1, ADORA2B, PTPN21, RORA, MED14, RNMT, RBM19, SMAD3, PHKA1, CTSA, ITGA6, CNN3, ECD, BAG2, PDK4, CRYBG3, ZNF26, PRTFDC1, STK38, CFH, INSYN2B, RNF114, SH3RF3,
TTLL11, UBE2C, SLC36A4, IQCJ, TPM4, DNM1, KIF20A, TCF12, MECOM, FAM168A, NES, CXorf38, ANLN, MARCHF4, SAFB2, PDZD2, GPR3, FGFR1OP2, NCEH1, ARPP21, LMO7, CCDC6, CRIM1, VDAC2, SPHK1,
ARSK, DEK, CHCHD3, PLOD2, SDHD, ZC3H12C, PFKFB4, ANKMY2, ANKIB1, VPS26A, HLA-E, TAC4, AVPR1B, FGFR1, NCAPG2, HRNR, ESPL1, EFHD2, DCAF5, MICAL2, C1orf174, NABP1, CALM1, TM9SF4, PXMP2,
UHRF2, CEP85, POLD3, RUNX1, EIF2B3, IL4R, EMP1, KPNA6, PLAUR, SOWAHC, RGL3, USP4, OSBPL6, TFF1, ETS2, CDH15, DST, POLR1B, ST6GAL2, TANC2, NUAK1, STK32B, TTC4, AMOTL2, METTL13,
SEMA4B, WDR43, NECAB1, TFAP2A, OSBPL1A, ROCK2, QNG1, GPRC5C, BCORL1, HTATIP2, PTTG1IP, CPZ, KMT2A, OSGIN2, BRSK1, ATP2B1, ACTR10, P4HA2, NRIP1, GALNT10, THBD, ANKRD50, MMGT1, XK, SLPI,
INHA, CNRIP1, ZFP36L2, PTGR1, UST, NAT10, TNPO1, CCNB1, RAB5A, EIF3J, ERH, GPRC5B, SAAL1, NCKAP5, EPB41L3, ELF4, FBN2, CAV1, LAMB3, TXNDC5, LRRC66, HLA-A, NQO1, MICOS10-NBL1, GPM6A,
GNE, ITPR3, CALU, FKBP9, GSTM2, ICAM1, IPO5, PXK, TEAD2, TBC1D23, DONSON, ASXL2, MAP3K9, RAI14, SCRN1, RAB38, MUC13, CENPL, NCAPG, AKT3, TRAF6, PPP3CA, MSANTD2, KCNH8, KPNA4,
KLF6, PCNX1, GPX8, SATB1, MDFIC, MTCL1, PTK6, SERINC3, DOCK10, ITGA3, TUBGCP4, BIRC2, CAPZB, SDC1, YME1L1, KIF4A, DHX34, TRPC1, KRT80, NSMCE2, ADGRB2, BUB1, MAGEH1, R3HCC1L, ZNF365,
STK17A, DUSP5, GSDMD, CDH19, NDC1, MBNL1, SLC6A6, STAMBPL1, PRC1, ALCAM, ALDH3B1, PARP14, SEC14L3, GCLC, XPO1, GNG11, ANAPC1, EHD1, CDC25B, TRAM2, MZT1, GEMIN5, ONECUT3, CISH, PCDH9,
VPS39, JKAMP, KIF18A, BCLAF3, TNPO3, DYRK3, ZC3H11A, SSR3, RHOBTB3, RIBC2, MAPKAPK2, PLK2, HROB, SH3TC2, COL6A3, CTNNB1, HOXA10, KAZALD1, EFTUD2, NUDCD1, CRTAP, YWHAZ, CAMK2G, FERMT2, LONP1,
YES1, NCAPD3, SRGAP1, EIF3H, HSPA1A, EXT1, IKBIP, MTERF3, EPB41L2, SNX21, PPARG, UCP2, GOLT1B, KCTD8, CEP55, SLIT2, COPA, HYCC1, UBA2, HDGFL3, CD99L2, TPX2, MVP, SLC38A1, PAQR7,
GJA5, BLOC1S5, GTF2F2, CDCP1, STOM, USP12, BIRC5, KIF3C, C3orf18, CGAS, RMP64, OSBPL3, CIP2A, FSTL1, SERTAD2, NBPF14, KPNA3, RAD21, TINAGL1, TES, IL27RA, KRABD4, STBD1, LHFPL2, SLC20A1,
GPR176, AKR1C1, HAUS2, PLEKHA2, ARL8B, DMRTA1, TNNT1, SVIL, BHLHE40, LYSMD3, KHDRBS3, RRBP1, FBLIM1, YKT6, UBXN2A, TNS3, CMTM7, PAPOLA, ACSL4, CDC42EP1, ZFYVE1, APLP2, SLC26A2, SIPA1L1, GJD3,
XRN2, PLPP4, PDCD1LG2, ALKBH8, LXN, ATP10D, GNA13, TRIP12, CCDC82, SLC16A2, HHLA1, S1PR5, COL5A2, REPS1, ZNF707, FBXO11, CDKN3, PALM2AKAP2, LRCH1, KCNF1, PHTF1, ELAVL2, FRMD6, NEGR1, ADM,
MATN2, RASSF8, MAPRE1, QSER1, EMC7, EXT2, RELT, MYL12A, VTI1B, MACROH2A2, POLR3G, CRABP2, MSANTD4, AHNAK2, PALS1, CUL2, COX11, GNB1, DBNDD2, ATL2, FGFBP1, ILRUN, ST3GAL4, ICE1, NBPF10,
SYF2, TCF15, BTN2A1, ZFYVE19, IGFBP6, PPP4R3B, GALNT2, SLC4A8, PPP2R1B, ANTXR2, UBC, LIMS1, RIPK1, USP32, PFN2, NID1, SHB, RAP2A, C2CD2, CAB39, BTBD7, PREX1, TIRAP, MICA, ADAM17,
PITPNC1, FKBP1A, NBPF1, PRDM8, CMTM6, TPM3, C13orf42, IGF2BP2, SNAPC1, SMYD2, ITGA2, SLC49A4, PIGC, SERPINB5, CDK6, EPHB4, KIF16B, NEFL, EFEMP1, EPHA5, ELOA, DTX3, ACTR2, CASKIN2, TMUB2,
DESI2, GBE1, INHBB, WNK4, PALLD, EIF5A2, MYO7B, MISP, NECTIN3, FTH1, SEC14L1, METAP1, SNPH, KRT7, ATG16L1, RIN2, PTK2, PAPSS2, CD109, WNT5A, FLNB, PDLIM1, FST, LMNA, NBPF8,
XPO4, FERMT1, HOOK2, MAL2, MMP14, ANXA3, NOTCH2, ZNF71, CD55, SLC39A1, SLC46A3, CEP104, PHF19, MYCBP2, EMC1, ZFYVE26, AHNAK, CENPA, PDE1C, DIS3, SPAG9, LAMB1, ZFHX4, CLIP1, FMNL2,
UBL4A, OTUD4, HMGB3, PARVA, EPAS1, ANXA5, SLC25A24, GPR17, STK10, TTC1, SCAF4, ZNF248, CGRRF1, TMX1, SLC25A46, KCNC4, ATG12, KRT19, LRRC38, ACSF2, CCDC50, RNF8, ZNF629, ARHGEF28, CCDC88A,
SPRED1, SLC2A10, LYAR, DNMT1, VSTM5, CYP2S1, C11orf68, LPXN, PKIA, GPAT3, GPRC5A, ALDH5A1, PTPN2, ADGRA3, NR2F1, UBASH3B, PGM1, SLC7A6, DHRS3, CUL1, HJURP, UNC13D, DKK1, TENM4, JADE2,
INKA1, IMPA1, C21orf91, STAU1, KIF18B, ENO2, TM4SF1, SUPT4H1, PAQR5, VCF1, RBBP5, MAD2L1BP, TNNC1, ROBO1, EFR3B, AK1, UFM1, DGKD, UPF3B, ANO6, NPEPPS, CMTM8, SPTBN1, PTPRM, SMIM3,
STEEP1, MSH2, ST3GAL6, SLC41A2, EPGN, XYLT2, DNAJC2, MRPS6, RBBP7, WASHC5, SORL1, DDX27, SLC16A1, ARMC1, ACE, ACTN1, CEP170, PRCP, RBM15, ACVR1, CYP1B1, MTFR1L, GPD2, DAB2, MAP3K20,
PTPN14, CHEK1, CTSZ, ASPH, TFDP1, USP24, SYT16, LRP8, PIGH, PRKD3, MDK, TRMT6, MAPK13, CLASP1, SEC24C, MED20, TNS4, ANXA1, ZFP36L1, TTL, MYO9B, MAP4K3, AP3S1, GATC, COL6A2,
CCRL2, PPIF, CAPN2, ID1, PSMC6, AKR1C3, GLRB, SOX13, TUBB6, SHISA2, SPRY4, PRRC2C, VWDE, NDST2, VEGFB, ZNF281, ATG14, GPR37, EN1, IQGAP1, NOM1, IDS, COL4A2, LOXL1, SLC4A11,
ARAP3, NCKAP1, HNRNPH3, PLCD3, NAB1, CLIP4, KDM3A, CYRIB, ENY2, RILPL1, MBNL2, SRPRA, PTPN12, MED10, FXR1, IPMK, GAS2L3, TIMP1, PIP5K1A, MIS18A, PPP4R1, COX16, AZIN1, PRKCA, CUEDC1,
HSPA2, FOXC1, CDCA7L, DISC1, PLXNA4, EIF2AK2, DPF2, TFRC, KCMF1, LOXL2, SCN8A, RDH10, COPS6, DCAF4, RAD54B, ZBTB48, SCCPDH, HP1BP3, SERPINE2, UBE2Z, UQCC1, AP1S2, DENND5A, PSMD1, TMEM138,
SMARCA1, ALDH1A3, RICTOR, EPDR1, SAMD9L, IFFO2, TOR4A, CBL, AGPS, KIF23, B2M, MYPN, ITGA1, RRP1B, COL6A1, OAF, LIF, SGO1, GLI3, AHR, HSPA13, DLX1, HBEGF, CBX1, NR1D2,
TMSB4X, EDEM1, TERF1, TRAM1, MALL, CLCF1, RDX, MICB, PRKCSH, PLPP6, MB21D2, MKX, SKIC3, SLC35F2, LRP12, SEPTIN10, PRSS23, CAMSAP2, RAC2, MMAB, FOSL2, SPTAN1, PHTF2, MCTP1, MPRIP,
GADD45A, AKAP12, ZSCAN26, ERO1A, HMGA1, DPAGT1, COL12A1, CALCOCO2, NMT1, MCFD2, DPM1, PRR11, MED21, SBDS, SMURF1, CLIP2, SAMD8, TOMM34, HPRT1, GOSR2, CKS1B, OSMR, ITM2C, ZWINT, KTN1,
VAMP3, PARD3, DAGLB, BRWD3, TTC28, KPNB1, CFL2, KPNA1, DPP4, FUCA2, UBR4, IDH3B, B3GNT3, BCAR3, HCLS1, ZNF391, SEPTIN7, RRM2, CSTB, IL7R, ZSWIM9, TMEM43, SIRPA, BACE2, CDA,
NALF1, DENND2A, ZNF12, CHML, EBNA1BP2, RPP25, MYLK, PYDC1, LRRC8C, SOX7, FMNL3, MNAT1, JAG1, KRT84, RHEB, DUSP4, ZFX, PLEKHF2, CCND1, WASHC2A, TMEM50A, SULF2, QKI, BZW2, EZR,
LDLR, HSP90AB1, ABLIM3, GJA3, PFKFB2, LTO1, ZFTA, GPC1, SLC38A2, ZNF160, ZNF827, SRC, STAT1, STC2, RASSF3, PGK1, TMEM131, AFAP1L1, PPP2R5E, PRDX5, IL18R1, PLCXD2, PLPBP, BLCAP, SRGN,
CLCN4, TIMP2, PPME1, TMTC1, TRIM25, RBM7, WNT3, GRN, STAC, CORO1C, RRAGC, LRRC59, CEACAM6, FBLN1, ALDH3A1, CTNND2, ITGB4, ARHGAP11A, TPGS1, ERRFI1, NEMP1, MKRN2, EXD2, ZNF436, OR2W3,
TSPAN3, LGR5, PSEN1, GNPNAT1, MCC, ADSS2, WNT9A, AGO2, POLR3A, MEIS2, KDELR3, RNF182, TMEM44, DOCK5, NCOA3, TSC22D2, HERC4, MEST, SP100, UBE2QL1, PACC1, ACER3, KIAA0586, SPATS2L, NT5DC3,
ASXL1

Down-regulated or lower (786):
KLK15, FBXL17, SERINC5, GTF3C6, ISX, MMP15, NEK6, AIF1L, GUCY1A1, EPB41L4B, CAPN13, PDHX, HAGHL, NPPC, GSE1, ZNF570, MTMR9, SLC27A2, PODXL2, LRFN2, BICRAL, ARHGAP44, MCCC2, MIMS2, BBIP1,
SYT4, HIRIP3, VPS37A, LITAF, APOBEC3H, SOX4, PIK3R1, GHR, TRIM49D2, DHCR24, RSPH1, GLIPR2, ATP5F1A, REPS2, COMT, FAM174B, ING5, IDH1, TTLL12, LPAR3, BECN1, TUB, MAF, DNAAF8, MRRF,
ALDH4A1, GRHL2, C1orf21, CTBP2, NLRP2, ACACA, MYBPC1, CBLN2, ARHGAP6, CHDH, ANTXRL, TNKS, CHD3, AARS1, SMCO4, IGF1R, FGFRL1, ARSD, GATA2, MDH1B, NUDT16, CD9, MCF2L, NEK8, ARSG,
FAF1, ACLY, MTHFR, PITPNA, EFCC1, CCDC57, MAML3, PPP3CA, PAGE1, CGNL1, MAGEA6, DTNB, DCAF6, FBXO25, MED29, JPT2, UCK1, FOXRED2, PLEKHH1, TBX10, ZNF747, GABRB3, GSTA1, RPS4Y1, TAOK3,
SLC12A7, KIAA1217, CDH26, MRFAP1L1, ZNF274, NAAA, GTF2H2, ARL6IP5, CHCHD7, SFXN2, GGCT, CLN8, SCO2, ACER2, SLC46A1, CCNG1, SREBF2, DCAF12, SPIN2B, UQCRC2, ATP11A, SPATA18, RPF2, ABCB6, RBM47,
HSPA8, DOP1B, CREB3L4, AGA, GLE1, F8A3, HCN2, PGLYRP2, PCDHGA3, ELL3, GLYAT, MYO1D, ZNF232, SRSF8, PPM1K, SMAD9, RAB6B, FA2H, TPM1, MTERF4, TXNRD2, CYP4F11, CMTM4, PCMTD1, CLYBL,
ETFA, DHRS2, HLA-DMB, ZNF506, GRHPR, ZG16B, RPP25L, SLC4A4, PTEN, FCSK, SSBP3, C6orf132, TCAIM, NAALADL2, NIPSNAP3A, WDR73, SESN1, CYFIP2, PDHB, CYP11A1, AFF3, CTDSPL, SCARB2, SLC44A4, TNRC6C,
NDUFS2, SCD, CYRIA, TOMM20, AP1M2, ZBTB42, PHAF1, COBL, DHX58, GATD3, AKTIP, HPR, TBC1D14, NPR2, BEX3, SASH1, KLF9, VPS25, ABCC4, NPDC1, ENTPD5, MPV17, CADPS2, REX1BD, CDK19,
FAM86B1, MAGEA12, EPN3, ZFP28, PCK2, C5orf15, DCP1B, SACK1F, ENTR1, MIPEP, HMG20B, ATP5F1C, ANKEF1, SORD, SBK1, ACKR3, PNMA3, NALF2, PCGF3, MAGEA4, MARVELD2, RPL34, BLMH, DHFR, MMAB,
MDM2, TMPRSS2, HBQ1, BDH1, UFSP1, IFT122, TANC1, FOCAD, AMACR, NKX3-1, MYRIP, STEAP1, HMGCR, BTG2, PLA2G4F, PLEKHB1, ETV1, GTF2H2C, ZFHX3, ADH1C, HERC3, ADAP2, TMEM125, NTS, ZNF595,
SSX4, MANSC1, AADAT, TNFSF15, GREB1, AK7, SYCE3, CEBPG, TOM1, RPL26, SELENOP, ZNF648, SPATA13, ABAT, MAGEA3, TP53INP2, RPL17-C18orf32, MMACHC, SARS2, ZNF502, RXRA, PLPP6, WTAP, PWWP3A, ALDOC,
ARHGAP20, AKR1A1, KANSL1L, GASK1B, RINL, TMEM141, OSTF1, ABHD2, SETBP1, TMEM33, EFNA5, HACD3, CENPN, CYP2C18, PEX12, CDYL2, CYB5A, WDR7, SRD5A3, RHBDF1, BAMBI, CYB5D1, AREG, ZBTB16, PLXDC2,
PRMT6, CHCHD5, SLC71A2, DNAH8, PLPP1, DTWD2, CLDN7, UGT2B11, SMPDL3B, ALDH1B1, WASF3, TSPYL4, EIF4B, PEX5, SLAIN1, SLC9A2, CNTN5, SLC16A6, UNC13B, NDUFB4, GOLM1, SFTPA2, FANCF, GDPD1, STOML1,
WDR18, THEM4, LYPLAL1, INSIG1, C9orf152, ELMO3, AASS, DYRK1B, HADH, CUEDC2, CCDC117, BLTP2, SNUPN, JDP2, GUCY1B1, MAGEA1, TOB1, NXF2, UBXN8, ACSM1, NECAP1, KDM6B, CCDC186, COL23A1, CSMD1,
RHOU, CTSH, ZNF229, NANS, PTPN18, PDE10A, SNRPN, MAGEC2, NDN, LPP, PDE3B, SMPD2, IRX4, DRC4, TMEM68, OSBP, ERBB3, TMEM63C, GPRASP2, TGM3, CACNA1H, DMAC2L, EPHA3, ZBTB45, KLHL12,
ANKRD24, NEURL1B, FYRD1, PPP1R3B, SLC44A1, PCDHB5, ZNF790, SLC45A3, SDSL, NOLC1, SLC6A4, MFSD11, PTPN6, ZNF568, TMEM97, MORC2, EFNB2, LANCL2, CFAP263, STYXL2, ALDH6A1, DAZAP2, KDM5D, CORO2A, KIAA0319L,
SHROOM3, NETO1, TC2N, SHMT1, NDRG2, DUSP16, TNFRSF10D, SNN, C14orf132, CECR2, GLB1L2, RAB25, PACSIN2, EDA, LONRF1, FOLH1, SHTN1, SNED1, CEP70, LPCAT3, SLC25A37, RNASET2, GPT2, TBC1D30, TTC6,
BBS4, GCG, CDPF1, IGF2R, PURA, ENDOD1, MPC2, CBX5, TMEFF2, ZNF585A, GLYATL2, GAGE2E, CBX6, EPPK1, STX3, RASSF3, MTHFD2, SPATA31H1, PLA2G2A, MT1X, OR51E1, CCT6B, CARD16, TMEM210, SMOC2,
CYP2C9, WNK2, CDHR5, TMEM268, PDXDC1, MCTP2, PDLIM5, ASAH1, FASN, GRK3, POMK, LTF, DEPTOR, MPZL3, ARVCF, RIMS4, RAB11A, PRAME, UVSSA, DBT, ACSL1, GALNT11, GPRIN2, TNFSF13, MAP3K5,
BCL6, MLLT3, MYO6, KIF22, GALT, PPP2R2A, MARS2, ZNF793, MAOA, ASPNAT, GSR, USP54, RHPN2, VWA1, CDIP1, EHMT1, MOCOS, CTNNA1, ST13, RETREG1, PPP2R2C, ZBTB37, RTL10, MED28, IMPACT,
ENOPH1, ALDH2, NUP88, NUDT9, ZNF728, SCNN1A, APH1B, MRPS27, ZBED1, MPHOSPH6, SLCO2A1, IRF6, NUDT2, CCNI, TTC39B, CLSTN1, KLHL29, FZR1, C1RL, BPNT2, SPECC1L, TAF9, OCIAD1, GTF2E1, PPP1R14C,
RALGDS, PERCC1, SNAP29, NEO1, NXF2B, BARD1, IL17RB, CPT1A, MOGAT2, HOMER2, SLC26A1, DCTN6, SHROOM2, KDF1, TNFRSF19, TCP1, FRY, PPFIBP2, MAGEA10, VCP, TMEM80, IRX3, WNK3, ICA1, TOX4,
TXNIP, ZBTB3, H6PD, TMEM144, STEAP2, OMA1, FZD1, SMARCE1, AMOT, TRAF4, SELENBP1, CARS2, PIGV, SARM1, MYH10, SURF6, DHRS13, SP8, HOOK2, XBP1, C11orf71, FDFT1, ERLIN2, MCCC1, MAP7,
EBF3, RREB1, SLC43A2, TTC12, ANKH, MPC1, UBE2E2, GCNT1, CNDP2, TMT1A, SEC23B, HOXC6, ANK3, RBM12, PPM1H, PHKB, AP3S2, ACADSB, PGAP3, ARG2, PPA2, PTCRA, RNF41, LRIG1, FHDC1,
SEMA3G, EHF, SEPTIN5, DSG1, GDF15, CCDC125, PROM2, PEX11G, NCAM2, TEF, PCDHB6, TFPI, MCPH1, CRYL1, ARHGEF26, DHRS7, TMTC4, HMGCS2, ARFGAP3, SLC38A1, PEG3, KNOP1, ENTPD4, ARHGAP10, PRKACB,
GABRA3, ADAM7, GHITM, DEFB132, COPG2, HSD17B4, FUBP1, SEL1L3, ELOVL7, STAT5B, KLKB1, CPE, EIF3L, MOAP1, HOGA1, SLC16A10, PTK2B, DHRS1, SDC3, PIK3R3, MTG1, USP9Y, PPP1R7, SLC39A6, TK2,
H2BC21, PSD4, LAMC1, MTARC1, EPHA6, PI4KA, BBS2, RRAGD, RUSF1, TAFA4, DPYSL5, CLMN, MID1IP1, SLC2A12, SLC11A2, GLYATL1, PCYT2, RPL22L1, LRSAM1, TPD52L1, MRFAP1, TSPAN14, MPV17L, SMIM14, SREBF1,
RPS6KA2, MFHAS1, FZD5, CAB39L, SLC30A4, DGKQ, DSC3, ZNF132, F8A2, NXPH4, LYPLA1, PCCB, ZNF587B, THNSL2, LRIG3, STRBP, BMX, SLC49A3, TDRP, ARFGEF3, SETD7, KDM6A, PLPP2, ACAD9, TAF7,
BACC1, PHGDH, USP32, TP53INP1, SLC31A1, MPP2, NLRC5, CALD1, MLLT6, DGLUCY, ACY1, NUDT8, APTX, ATP1B1, PRKD1, PSAT1, SLC7A2, IDH2, TP53, FADS2, CASZ1, HTR2C, CXADR, TXNDC11, FKBP5,
TULP4, SRSF6, CLEC3B, NUP93, PLPP5, RFX5, PTCH1, NSMAF, IL1R1, TCEAL8, ALPK3, ZNF207, SLC43A1, ASS1, HPS4, ASNS, NLGN4Y, DDIT4, FAM234B, VPS35L, DCXR, SLPI, SOAT2, GRID1, CD163L1,
EARS2, BABAM2, EPB41, ZXDC, ADPRHL1, PIGS, COQ7, COG8, RDH11, ZNF429, ATP2C2, SLC22A3, TET3, SARAF, KATNIP, HEBP2, PERP, FCGBP, FECH, NRAS, BEX2, SVIP, MB, COBLL1, LIMCH1,
ADAMTS1, LRBA, TAPBPL, ARL3, SPATA20, IFT70B, LONP2, STK39, RAB11FIP4, SRD5A1, FBXW4

Set: GSE48812 2 V 10 SULFORAPHANE HUMAN
Study: GSE48812
